Organism: Homo sapiens
Source: Harmonizome dataset Tahoe Therapeutics Tahoe 100M Perturbation Atlas
Set type: drug perturbation
Association: gene-drug perturbation associations by differential expression of gene following drug perturbation
Measurement: gene expression by RNA-seq

Increased expression (100):
PODXL MT2A PLAT KCNMA1 DCBLD2 NAV2 TNIP1 MYH9 TRIO FLNB NCOR2 SERPINE1 APP AKAP12 SRRM2 EEF2 PLEC SEPTIN9 FLNA SQSTM1 PALM2AKAP2 FNDC3B SPTBN1 NAV1 C1D
AUTS2 BHLHE40 IGFN1 FBN1 STC1 OPTN NDRG1 MPRIP PRELID2 ATP13A3 SPTAN1 DOCK5 FBXL7 HNRNPA2B1 PSD3 SOD2 HIVEP2 MSN PPFIBP1 COL7A1 NFE2L1 SFTPA2 HNRNPU ANKRD36 HUWE1
ITPR3 STEAP3 BNIP3L SMYD3 PFKP HNRNPH1 DIP2C NUMA1 AFDN AKT3 DST AHNAK2 SMG1 CRIM1 ADAM19 LENG8 VEGFA LOXL2 SLC6A6 ITGA3 FAM219A RPS3 SET RPL37A ARHGEF10
WWTR1 MTR DPYSL3 PLXNA3 SLC22A23 ANKRD11 BACE2 IQSEC1 NONO SHB RPS12 GLIS3 CD59 YEATS2 IQGAP3 NIBAN2 SLC5A3 DYNC1H1 TNFAIP2 TPM3 ADAM17 OGA SMAD3 NHS VPS13C

Decreased expression (100):
GAPDH, HSPA5, IGFBP3, VIM, TMSB10, S100A10, LOX, ADAMTS6, FN1, MAP1B, ABI3BP, S100A6, HSP90B1, ZC3HAV1, DLG1, SPARC, DIRAS3, IFIT3, LMNA, IFIT2, CSTB, COL8A1, RSAD2, CACNA2D3, CANX,
SAMD9, KCNQ5, PDIA3, SLC38A1, DCLK2, MEIS2, GARS1, SCD, IFI16, CALR, MX2, NUCKS1, MARCKS, P4HA1, RIGI, ZFP36L1, ANXA2, PRSS23, ERO1A, CAVIN1, PTMA, CDC42EP3, CD99, SUCNR1, COL3A1,
GNAS, P4HB, HSPB1, IL7R, PLOD2, THBS2, FNDC3A, IFIH1, TAX1BP1, CKAP4, RTN4, SH3KBP1, S100A4, TPT1, FLT1, RRBP1, GNB4, LRRC17, FTL, ABCA1, OASL, IRF2BP2, IFITM3, RABGEF1, RPS6KC1,
LMAN1, SORBS2, HILPDA, TFPI, ARF1, ISG15, PFN1, SEC61G, SEMA5A, LY6E, RAB1A, ATP1B1, HSP90AA1, THY1, DKK1, SERPINE2, COL1A1, MT1X, TMEM263, IER3, VDAC1, CUX1, ABL2, TPM4, FAM162A

Gene list: DTP3_A-172
DTP3 perturbation in A-172 cell line (Tahoe Therapeutics)
